# CDK16

Organism: Homo sapiens
Source: Harmonizome dataset LINCS L1000 CMAP CRISPR Knockout Consensus Signatures
Set type: gene perturbation
Association: gene-gene associations by differential expression of gene A following perturbation of gene B
Measurement: gene expression by L1000 assay

cyclin-dependent kinase 16. The protein encoded by this gene belongs to the cdc2/cdkx subfamily of the ser/thr family of protein kinases. It may play a role in signal transduction cascades in terminally differentiated cells; in exocytosis; and in transport of secretory cargo from the endoplasmic reticulum. This gene is thought to escape X inactivation. Alternative splicing results in multiple transcript variants encoding different isoforms. [provided by RefSeq, Dec 2009] (NCBI Entrez Gene Database, 5127)

Increased expression (250):
STK10, APOD, LGALS1, PIP, TMEM45A, SCGB2A2, KIF20A, NUSAP1, RPS4Y1, CXCL12, SCGB1D2, NES, DLK1, LCP1, GPM6B, LTF, SFRP1, SERPINE2, DCLK1, HEY1, ZW10, TNC, MEIS2, DEGS1, INSM1,
COL3A1, SRPX, COL6A2, ITM2A, SRD5A1, CTSW, OLFM1, FRZB, KRT5, GEM, DMD, MGP, CRABP2, TGFBR3, GAL, PCOLCE2, RCAN2, PCNA, PUF60, HS2ST1, ANXA6, CGA, SEMA4C, ADK, EIF4E,
PTN, TMEM158, A2M, HMGN5, SORBS2, CLU, C4BPA, FBLN5, H2AZ1, PLIN2, MPHOSPH9, PTTG1, EEF1D, PGRMC2, SCGB2A1, HOXC10, TOMM34, KDM5D, RORA, UBR7, NOAZFP, PLA2G12A, GGCT, AKT3, PRPH,
PDLIM3, RELN, DNAJC12, CDC42EP3, RFTN1, SLC75A1, SPRY1, QDPR, ENO1, CCL5, PWP1, SLC5A6, NCALD, MCM2, PBX3, CD320, KCND3, PRF1, CYP2A6, CLPX, PTCH1, TMX4, NID1, AGTR1, CYP2B6,
GAPDH, JCHAIN, HMGB2, MATN2, PRC1, PTP4A2, TIMP1, LARS1, CTNNAL1, SRGN, MCTP2, BNIP3, PIP4K2A, AZGP1, CD248, MEIS1, FTO, LAPTM4B, CYP4B1, SYNM, PAMR1, PCGF2, TYMS, NFIB, GUSB,
CLEC3B, IFITM2, DDX3Y, SPRY4, RTN1, CXCL14, PCLAF, ADH5, WFDC1, LOXL1, SLC43A3, BEX3, SORBS1, WDTC1, SFTPC, CALML5, CCL2, MCM6, PDGFRB, P4HB, TNFSF13B, REEP1, FASN, SFTPB, PTDSS1,
GSTA4, CDKN1B, PDGFRA, RFC5, COG2, ICMT, SNU13, SERPINF1, MCAM, KRT2, UGT2B28, FLNC, EDNRB, EIF1AY, SIX2, CPB1, TSPAN12, SNRPB, FJX1, KCNMB1, ATXN1, CREB3L2, NTRK2, ATP8A1, FGF13,
ELN, SPCS3, CA12, PRIM1, RARRES1, PRKAR1A, NETO2, CENPE, FCGBP, UGDH, NID2, CBR3, SLPI, CSRP2, BANP, S100B, KAT7, ATP5MC2, JADE1, CAVIN3, TCIM, RCAN1, RBPJ, CTH, GAS1,
POLR3B, OGFOD3, NNAT, KANK2, PLAT, LAMP5, UBE2J1, PDGFD, CDC7, NIBAN1, ANGPT2, FBLN1, SLC16A6, KRT17, LORICRIN, ABCB1, ISYNA1, CDC42EP4, AQP3, HADHA, ETNK2, FAM234B, COL15A1, PDGFRL, MAP2K6,
CXCL6, G3BP1, SMTN, ABCE1, RBPMS, MMP7, NR2F1, KRT14, TMED7, HOXA5, SORD, TSPAN4, ELAPOR1, GGA1, COL6A1, EVA1B, SLC37A4, NREP, TDP1, MOK, FUS, DCT, KRT1, TIMM17B, ESR1

Decreased expression (249):
F2RL1, H2AC6, XIC, S100P, ANXA3, TSPAN8, CAMK2N1, FZD5, AKR1C3, CEACAM6, SPINK1, CDKN1A, EIF5A, AOC1, TMBIM1, RAI14, CA2, CCNB1, KLK10, STK39, LGALS4, MVP, GPRC5A, AMIGO2, HSPA1A,
MYRF, EVI2A, GCNT3, CD55, CCK, FUCA1, HSPH1, RNASET2, MME, S100A10, S100A12, IFRD2, CXCL8, SLC7A7, SAMD9, GULP1, HNMT, COL5A2, KRT8, MAFB, RAB11FIP1, ISG15, SCEL, IFI27, GBP2,
IL1RN, MALL, AKR1B10, ANXA4, IL32, TSPAN1, KLF4, EPS8L2, H1-2, BMP7, GBP1, CLIC5, APOL1, CAB39, IRS1, LYZ, ZMYM2, MBOAT7, ABAT, HERC6, RBM47, MIR22HG, GALNT12, SP140L, ACAA1,
CD9, TRIM22, COL11A1, MX2, SULT1C2, EZR, ATF3, FPR1, ABLIM1, IFNGR1, TM4SF5, PNMA2, SLC16A1, CLDN7, TMPRSS4, GALNT3, EREG, LGALS2, AREG, EFNB2, SP100, ADAM10, CYRIA, ABCC3, DMTF1,
TGIF1, DDX42, PIP5K1B, F5, BEX4, PPP2CB, CSTB, ARL14, VAMP8, CDH17, EPS8L3, PON2, FOXO1, FGFR3, REEP5, TNNC1, KDM6A, SLC1A1, CLIC3, PRKCA, DNAJA1, BIK, ALOX5, IL1R1, SERPINB2,
CALB1, HSPA2, MET, STK24, SH3TC1, RSAD2, HMGCS1, SERINC5, ENC1, PARP12, SERPINB5, BAMBI, ITM2C, ESRP1, UPK1B, VILL, DOCK9, NDFIP1, POLDIP2, ALDH1A1, CEBPB, F3, FLNB, SATB2, CTSB,
SPRR3, BST2, MCL1, TNFSF10, MYH10, IFT57, HSPB1, APOBEC3A, NPAS2, TAP1, PALLD, CIAO3, TFF2, SMAGP, POU2AF1, SLC67A1, FOSL2, CES1, EMP1, CD46, EGR1, IRF7, NEDD9, TMEM100, ERBIN,
ERAP2, RAB25, HSPD1, STX3, PLSCR1, BLNK, ETFB, BMP2, ALDH5A1, ITGA6, PEG3, RCN2, CDA, PHF11, LYPD1, LMO3, EPS8L1, CASP10, PMEPA1, SIK1, MTMR11, SLC4A4, TOX, RAB15, MECOM,
GPX2, MNDA, PLBD1, FXYD3, C1orf116, APOL2, IL1R2, ANXA10, CXCL11, CCNG1, IRF1, UBA6, IFI6, OPHN1, DUOX2, MT1M, ZC3H12A, SP110, C5AR1, SC5D, DOK5, TPM4, ADM, ANKRD1, TNNT1,
FZD6, NT5E, PSMB9, CTSV, SKAP2, HEPH, MISP, AIM2, FOSB, JUP, RASSF2, LAMA3, RARRES2, H2BC21, UPP1, STEAP1, FYB1, CTSZ, DLD, GDPD3, WTAP, REG1A, EPHA2, GJA1

Link: https://ncbi.nlm.nih.gov/gene/5127
